SODIUM ARSENITE 443495 mouse GSE11056 sample 3356
Mus musculus, Enrichr library Drug Perturbations from GEO

Study: GSE11056
Set type: genes differentially expressed after treatment with a drug or compound
Resource: http://www.ncbi.nlm.nih.gov/geo/

Up-regulated or higher (314):
Acot11 Rmi2 1700010B09Rik Dleu7 Dmpk Klk1b5 Trim54 Thrsp Iglc2 Lmod3 LOC100503297 Fgf21 Krt15 Hibch Gdf11 4933429K18Rik Apol7c Dbi Cdca8 Ighm Ubd Paqr9 Vsig10l Cpt1b Cyp2e1
GM19831 Trav6-3 Amy1 Smtnl1 Clstn3 Pcyox1l Cd27 Apoc1 Sprr2a1 Slc36a2 Krt13 Prss16 Krt14 Cox7a1 1700122O11Rik Lag3 Calml3 Smoc1 Rorc Shank1 GM3601 Cd209b Fasn Gm8221 Tmem45b
Psmb11 Ccr6 Acsf3 Tex52 Slc39a5 Cdca5 Fam25a Kcnn3 Tedc1 Acan Xirp1 LOC100504854 Igkv8-30 A530053G22Rik Acacb Igkv6-23 2310047D07Rik Fxyd2 2700079J08Rik Myl3 Timd4 Nkx6-2 Sult1d1 Lum Tnni3
A730056I06Rik Endou Adrb3 Thy1 Chdh Flnc LOC381765 Slc2a5 Adtrp Defa-rs2 Cep152 Krtdap Cxxc5 Glycam1 Slc2a4 Lig1 Tcf7 Adprhl1 Il4i1b 4930421J07Rik Ptger3 Ezh2 Col10a1 Ighg Npff
Otop1 Ube2t Ehhadh Poln Fbp2 Tcf15 Sh2d1a Col2a1 Sim2 Rgs5 Nrap Meltf Acadm Dnajc15 AI835735 Lce1d Jchain Scd1 Rag1 Myh8 Defa31 Ndc80 Klhl40 Cfd Mybph
Clec18a Ccdc3 Arrdc5 Lck Aif1 Aoc3 Aspg Retn Spib Ncapg AU040972 Cd6 Bcdin3d Snx22 Igkv9-120 Mlxipl Sh2d2a Bcl11b Tmem79 Cd3d Sobp Nsg2 1810008B01Rik Lat Hmx2
Cox8b Slc37a2 Phlda3 Sit1 Orm1 Pnpla3 Pimreg Cxcl10 Gm13583 Cd28 AI413759 Acads Itln1 Mcrip2 Uhrf1 Ucp1 A530016L24Rik Cd209g Sdsl Nrg4 Kif22 Slc19a1 H19 Saa1 Ephx2
Skint10 Cacng1 Grifin Kcnn4 Gpr84 Actn3 Il24 Dynlt5 Cd8a Pla2g2d Clmb LOC665506 Spdl1 Comp Cd3g H2ac23 Fabp4 4930568G15Rik Ckap2 Sprr3 AI118078 Gys2 Gfi1 Melk Acaca
Dgat2 Tbata Irs3 Gm7536 LOC100504128 Cirbp Kif4 Ca3 Zdhhc19 Chrna9 Ccne1 LOC433053 Ccna2 Immp2l Tdrd5 P2rx5 Sack1d Pkp1 Gpd1 Ptprcap Reg3g Sat2 1700001G17Rik Scgb3a1 Tcrb-J
Dntt Gm6682 Nppa Bfsp2 BC094435 Obscn Tubb2b Mreg Bpifb1 Serpina3g Tnfrsf4 Apol6 Gm20611 Atp6v1b1 Plin4 Upk3bl Tmem52 Crip3 Trav9d-3 Lman1l Fam170b Trp53i11 Adipoq Crygb LOC100503721
AI844685 Irag2 2010003K11Rik 1700080G18Rik Hamp Rag2 Gm9925 Isl1 Scara3 Mpz Adig Agpat2 Mtfr2 Col11a2 Elovl3 Pdhb Aqp11 Kpna7 Snorc Sox6os Ly6d Pglyrp2 Nkx2-5 Crct1 BB144871
Nat8l Cxcl9 Prop1 Gpr162 Dgkeos Tnfrsf13c Bpifa1 Rrm2 Iglc3 Krt4 Cidea 1110002E22Rik Trat1 Mrln Jsrp1 Mrap Trhr2 Acadvl Cma2 Cyp26b1 Galr3 Usp17lc Tbxa2r Me1 Nppb
Orm3 Slc25a1 Myl10 Igkv6-14 Cdc6 Gm19579 Cdc25c Krt5 Tkfc BC048546 Parm1 Cd8b1 Ighg2b Cnmd

Down-regulated or lower (285):
LOC100504348 Cd209a Mmp3 Gpr171 Rgs1 Errfi1 Csf3r 5330406M23Rik AW493563 C9orf72 Upk3b Klf15 Scg5 Plaur Plk3 Fgf7 Rab20 Crym Cd5l Chgb Myrip C130050O18Rik Csrnp1 Pla2g7 Pcdhb20
Fpr2 Plek Alox5ap Prmt8 AB124611 Myh2 Pira1 Naip5 She Wfdc21 Hecw2 2610027H17Rik Ccr1 Glt28d2 Bex1 Plp1 Tnfsf9 Stfa2l1 Amz1 AI661384 C80889 Cxcr2 Gm17586 Ccrl2 Cdkn1a
Mxd1 Cldn15 Krt79 Vegfc Stmn2 Clec4d Cd300lf Mfsd2a Ms4a8a Itih3 D030029J20Rik S100a8 Slc25a31 G6pdx Cthrc1 Tbx4 Havcr2 Ifitm6 Il1r2 Trim10 Slc38a12 5430404G13Rik BC030308 Sybu Prg4
Pilra Xdh Arf2 Mmp9 Arsj Osm Mmp19 Fnip2 Tlr2 P4ha1 Padi4 Nlrp12 IL1F9 Grp Ltb4r1 Pcdhb9 Tfec Ltf Mmp8 Aass S100a9 Eno2 Ngp Tubb1 Hsph1
LOC100038947 Mcemp1 Ear1 Calcb Hlf Nefl Coq10b Slc6a4 Fcgr3 Gpr35 Galnt15 Ccr2 Nuak2 Tlr8 Cep290 Ggta1 Lrg1 Zfp764l1 Trem3 Arg2 Clec12b Xlr3b Lilrb4a Slc31a1 Nfil3
Thbs1 Ccdc68 LOC552908 Slc26a4 Msln Kcne2 Tspan11 Cyp4f16 AI451250 Pirb Acod1 Muc16 Tspan2 Ppbp 9530053H05Rik F10 Map3k6 Aplp1 Dmxl2 Ptgs2 Tmem40 Itgam Bst1 Gab3 Msrb3
Zfp948 Npr3 Slpi Areg Wfdc17 Klra17 Pi4k2b Sult1a1 Camp Gdnf Emilin2 Taf1b Kcne4 Ift56 AW987390 Pf4 Ms4a6d C230007H23Rik Pwwp3b Itpka Fpr1 Pira2 Camk2n2 Negr1 Gda
Sirpb1a 2610027K06Rik Clec4e 4930486L24Rik Trim30b Fmo2 1200016E24RIK Serpinb1b Scg2 Gp1ba Tslp Tcf23 Apold1 Asprv1 Srpx Ctla2b Fam107a F13a1 Taf5 Dnah12 Atp8b1 Il1b Olr1 Tsc22d3 LOC100504837
Fgl2 Alox12 F5 P2ry12 Nr4a1 Dbp Hspa1a Lrrn4 Spink2 Slc2a13 Ago4 Mrgpra2a 5530402H23Rik Samd12 Adamts1 B3gnt7 Mup7 Tmem252 Cd177 Zfp954 Cd300lb Slc10a6 Rev1 Mbd1 Mctp1
Gsdme Has1 Trem1 Arhgap20 Dnajb14 Bmp5 Slfn4 Snap25 Trim30d Siah2 Zbtb16 Cfap300 Mettl21e H3c15 C6 Pih1d2 Bnc1 Igf2bp2 Atp6v0d2 Ctbs Tent5b Rgs18 Ptpro Clec1b Serpinb2
Klf4 Nfam1 Ogg1 Cxcl2 2410004I01Rik Mefv Ccl3 Prtn3 Nfe2 Cd33 Nox4 Gypa Lrrk2 Gp5 Clec5a Nr4a3 Atf3 Ptprr Per1 Maff Il6 Tlr13 Slc16a3 Hspa1b Clec4a3
Cnksr1 Slc6a2 Serpine1 Cth Adgrl3 Slfn3 Ahsp Max E430024C06RIK Alox15
